Silenced gene: TMEM167A
Species: Homo sapiens
Database: CM4AI KOLF21J CRISPRi Gene Perturbation Atlas, Harmonizome

Up-regulated genes (257):
PCDHGA9, CYP2D6, OR56B1, TAF7L, TAL2, FRMPD2, UBE2NL, MDFIC2, CCSER1, ICAM2, DNAAF6, KLK15, PTPRC, GNA14, GNLY, CTSS, SSR3, RORC, MIA, TCHHL1, TNFRSF9, PCDHGA11, ASCL3, HDAC10, OSBP,
GLRA1, SNAI2, GARIN6, KCNRG, SYT9, HBA2, HBZ, CPA3, MICOS10, CST1, EXOC3L4, PATE4, FAM9B, CX3CL1, PTK6, FAM153A, SPRR2A, TRIM7, ARHGAP40, RND3, TTC23, VHL, IMMP1L, CTRB1, TMEM263,
CCDC185, SLC6A18, C5orf24, MYO1G, PROX2, CCNB3, BOLA2, GC, C3AR1, RGR, ACTL6B, CAPN10, PPP1R3G, CHRNA10, SLC1A4, CHAD, FAM131C, CELF3, IMMP2L, ZMYND10, GRID2, CSAG3, CUL4A, PNLIPRP1, SLC22A10,
RFESD, SLC17A1, PRRX1, LRRK2, CFHR1, CLIC3, PLA2G12B, PRR15L, AANAT, MAGEA2B, TECRL, NQO1, ANO3, GSTK1, CDCA7, VAMP2, PSG8, FRK, RWDD3, RPL13A, SLFN11, FDFT1, CACNA1I, KCNK9, ZMYND15,
NR1H4, TSGA10IP, GOLGA6C, FAM181B, ELMO2, ONECUT1, C1orf232, APOLTP, SHCBP1L, CTXND2, GRIK5, SAG, MUSK, FAIM2, ADAMTS13, SEC61A1, AZGP1, BMP5, LOXL2, MUCL3, IL17D, CCDC7, CBX5, KLHL41, RETN,
HTRA4, TXLNB, NCDN, C5orf52, CCDC190, GRAP2, RPL10, GLDN, PLA2G4E, ATP6V1A, TRIM77, ACSL4, PCDHGA2, ESD, FGF21, TAS2R13, SFPQ, PAQR8, BIN2, DKK1, SERP1, SPDYE8, MACROD2, CNGB1, ADGRG1,
S100A11, FNDC1, CCER1, MSANTD3, NLRP7, CMTM8, UBP1, METTL3, FGF10, RGS8, TLR6, PLSCR2, PLAAT4, CBY2, TMEM39B, IFNGR2, SLC11A1, SNIP1, ATP8B4, CYP1A1, OR52H1, FETUB, HKDC1, BHMT2, P4HB,
APOL6, SOST, CUL7, CCKAR, FEZ1, IGSF23, NDST2, MSMB, GAPDH, SLC7A11, HERPUD1, CZIB, OTUD6A, CD6, SERPINB5, SLC12A3, TNFSF18, CYBB, CSNK2A2IP, CATSPERT, HSP90B1, C22orf31, OR10C1, RPS9, IER3,
AKT2, DENND1B, FAM25C, SOHLH1, ZNF684, DLX3, CFL1, OLAH, C8orf90, TBC1D26, CGB7, HLA-DRB5, ZNF576, IL21R, PHOSPHO1, CETP, PGAM4, GSTO1, CNTNAP4, GJA10, CASP4, MYL4, PRB1, COPB2, B4GALNT1,
IL17B, TPTE, DNAJB7, EXTL1, FOXC2, TIGIT, CELF6, PRR23E, CCDC122, MAT1A, ITM2B, TAS2R46, DENND2D, CARD6, ANKRD27, SDF2L1, NCAPD3, LSMEM1, SMC2, SUPT3H, RADIL, MRPS18C, CCR10, TEX36, LY6G6D,
EHMT2, LTF, ELAVL2, ZNF853, LORICRIN, BRDT, DNAI4
